CPC013 PC3 6H-BRD-K96274284-10.0
Homo sapiens, Enrichr library LINCS L1000 Chem Pert

Set type: genes differentially expressed after treatment with a drug or compound
Resource: https://clue.io/

Up-regulated or higher (15):
- WASHC3 (WASH complex subunit 3)
- BEX4 (brain expressed X-linked 4)
- ADH5 (alcohol dehydrogenase 5 (class III), chi polypeptide)
- MARS1 (methionyl-tRNA synthetase 1)
- GRK6 (G protein-coupled receptor kinase 6)
- PPP1R14B (protein phosphatase 1 regulatory inhibitor subunit 14B)
- FGFR3 (fibroblast growth factor receptor 3)
- BRD3OS (BRD3 opposite strand)
- ACD (ACD shelterin complex subunit and telomerase recruitment factor)
- NOTCH1 (notch receptor 1)
- NEU2 (neuraminidase 2)
- LHFPL6 (LHFPL tetraspan subfamily member 6)
- GAPDH (glyceraldehyde-3-phosphate dehydrogenase)
- NEUROG3 (neurogenin 3)
- PARD3 (par-3 family cell polarity regulator)

Down-regulated or lower (15):
FNDC3A, ALMS1, CALM1, CAST, TIMM9, ATXN7L1, LPGAT1, AFM, CCL18, DCAF6, ITGA8, BCAT1, ARHGAP25, CENPM, APOE
